Organism: Homo sapiens
Source: Harmonizome dataset LINCS L1000 CMAP CRISPR Knockout Consensus Signatures
Set type: gene perturbation
Association: gene-gene associations by differential expression of gene A following perturbation of gene B
Measurement: gene expression by L1000 assay

Increased expression (249):
S100A9, S100A8, CXCL8, IFI44L, CEACAM6, ADM, IFIT3, MX1, JMJD6, CXADR, S100A7, RGCC, IFI44, MMP11, BTG3, IFIT1, GNAS, RSAD2, CRK, S100P, GAPDH, PMAIP1, CLEC2B, ISG20, CD55,
S100A12, KRT23, CHP1, ISG15, IFI6, CEACAM1, SLPI, ANXA1, CA2, GCH1, PCLAF, PSCA, GREM1, ANXA3, YIPF5, SERPINB5, MIR22HG, P2RX5, S100A2, RSL1D1, SGK1, MPO, DNAJA1, ELL2, SERPINB2,
NPM1, SPRR3, XAF1, TATDN2, MARCKS, C21orf91, RGS16, SNAI2, KLF6, TRIM22, TIMP3, MRPL18, LEF1, CEMIP, LGALS13, DEFA4, ITGA6, ZDHHC6, TNFSF10, IFI27, PRG2, UGT2B28, CXCL10, SCD5, EGR1,
HACD3, PI3, DNAJA3, PERP, PLSCR1, CALD1, HSPE1, THBS2, SELENOT, NFKBIA, KLK10, TXN, PLK2, CLTB, PDCD10, TCL1A, ADAM10, SHC1, ZNF281, RND3, CEACAM8, BCL2A1, MVP, LY96, HSP90AA1,
KRT17, CD38, TGFBR2, NMD3, CDKN1A, FABP4, ALOX5AP, CHMP5, CD59, CD52, HLA-B, NOP10, FADS3, CREM, PRNP, SERINC1, CCNG1, UXT, BEX4, RNFT1, PNO1, ECM1, LTF, STOM, EMC3,
RSRC2, FHL2, MAGEA3, EIF2S3, CCN2, B3GNT2, SCARB2, HLA-F, VPREB3, BPI, OAS3, KRT13, ID2, PAX5, MOB4, PSMA7, MCM2, MMP9, CYB5R4, CRABP2, LXN, TMEM230, CST1, LRRFIP1, RBMS1,
NCK1, CD79B, TFRC, REEP5, TM4SF1, TAP1, ORM1, CCNA2, MYH10, SERPINB1, SPRR1B, VTN, ATP6V1C1, GADD45A, OAS2, DUSP1, OAS1, KCTD20, CD53, SLC38A2, HSD17B6, GNAI3, PSMB9, DSG3, LOX,
PRSS23, ABLIM1, ALB, LGALS3BP, GBP1, SERPINE2, NSA2, CD69, TPM4, MS4A3, PAM, MYL12A, ASPN, MAN2A1, CKS2, B4GALT1, DNAJA2, CEL, CDV3, FDX1, SCGB2A1, ARPC3, MBD2, SPRR1A, ZMAT3,
TMEM126B, AQP5, TACSTD2, MED6, IL6ST, UBE2L6, RAB7A, ACP1, AREG, HSPD1, LCN2, IL7R, HLA-C, RTP4, GTF2H1, SERPINA5, NOP16, TCN1, CLDND1, SRP14, BEX1, REXO2, HMOX1, PEA15, STAT1,
GNA13, OPHN1, PSMD12, POU2AF1, RIGI, INHBA, HLA-E, KRT5, PSMB8, SPTBN1, RAB32, F3, PITX1, AP1S1, MCL1, TMEM158, COL11A1, HSP90AB1, ATP5PD, GPSM3, FAM162A, CITED2, CHORDC1, RAB5IF

Decreased expression (249):
AGR2, CHEK2, CYP1B1, ANO10, PRUNE2, EFNB2, QKI, SIDT2, ANPEP, NFATC3, DEGS1, DCLK1, APLP2, AKR7A2, NTRK2, CTNND1, ADO, DLK1, PENK, MAGED1, RAMP1, PBLD, PCP4, AQP1, NFIB,
MYO5C, SLC3A1, SIRT3, CCNF, DKFZP586I1420, TCIM, NEFH, SPOCK1, MDK, ZBTB20, CD9, LPCAT1, DAPK1, TSPYL5, OLFM1, DHRS11, MATN2, CLU, RXRA, SACS, SYNM, PLCB3, REG3A, PLCB1, TPSAB1,
KCTD12, FANCL, WWOX, GRAMD1C, NLGN4X, CFD, PFKL, PSIP1, IFT74, ABCC4, PCSK1, BAD, LTBP2, SMC1A, SRGN, PRKDC, ZNF226, LEPR, CSTF2T, PCCA, DCXR, TTC28, MRTFB, RARRES1, DMD,
IDH2, MACROD1, LY75, TSPAN7, ADGRG6, SI, TM9SF3, SCG5, ATP2A2, RTN1, RPS6KA2, SPINT2, SMARCA2, PTP4A2, C2CD5, GALNT11, DNMBP, LPAR1, FRY, MOK, IL1R1, NPY, PSD3, DOCK4, RERE,
SMTN, DIXDC1, ESR1, NIPSNAP2, IGFBP4, NELL2, MED13L, GLB1L2, DDAH1, HOXC6, NACC2, BRCA1, CTSK, CXCL14, MYBPC1, HELLS, KCND3, KCNJ16, AOC1, ANO1, FTO, PCGF2, VWF, ZNF124, ARHGAP6,
FRZB, CHKB, APPBP2, RTN3, ARG2, CYBA, LBR, MCM7, CBR3, EFHD2, CNOT4, CPSF1, COL4A3, LANCL1, CHRDL1, NOTCH2NLA, PTP4A3, TRPM4, TMEM168, PLA2G7, GATA3, DNAJB14, DPT, SLC39A4, PPP3CA,
SCARA3, COL14A1, MID1, UGT2B17, BSCL2, APPL1, PTPRD, ABCA5, KCNJ2, KBTBD11, SUSD5, SYNGR3, NDP, MT1M, KIF1B, SLC37A4, AHI1, PTGDS, AKR7A3, CBX5, CSGALNACT1, HGSNAT, DPYSL2, ARHGAP22, NES,
NMU, MMRN1, PPP1R9A, NAGA, NOTCH2, DES, SCRG1, HEPH, ALDH1A2, CRYBG3, ADCY3, HNRNPH2, HOXC4, SUCLG2, IMPACT, SLC26A3, MICU2, RAB40B, SLCO4C1, FOXM1, NDRG3, GSTT1, RBL1, GRB14, ATXN1,
GPRC5B, EPHA4, LTBP1, TMEM106C, TRRAP, INPP5A, OPLAH, CRYBG1, SUV39H1, PUF60, TBC1D12, LGR4, CST3, NSF, MYCL, BIN1, DIRAS3, SYBU, PAN2, HMGB2, NEIL3, MAOB, SETBP1, SORL1, MRPL12,
PAPSS2, SLC24A3, TTC12, TTC3, HAL, FLNC, GLG1, ABCC3, TXNIP, CPT1A, TMT1A, XK, IFNAR2, PER3, GOLPH3L, NPAT, EML3, PRPF4, PLEKHB1, CIT, PTK2, ARMCX5, GOSR1, SMARCA4

Set: VSTM1
V-set and transmembrane domain containing 1 (NCBI Entrez Gene Database, 284415)
Link: https://ncbi.nlm.nih.gov/gene/284415
